Organism: Homo sapiens
Source: Harmonizome dataset NIBR DRUG-seq U2OS MoA Box Gene Expression Profiles
Set type: drug perturbation
Association: gene-drug perturbation associations by differential expression of gene following drug perturbation
Measurement: gene expression by RNA-seq

Increased expression (7):
RPLP1 DAD1 RPS21 TMSB10 RPL35A RPLP2 RPL38

Gene list: BA-26-GI09_10uM
Dose=10uM, Asarone, HMG-CoA Reductase Inhibitors;Acetylcholinesterase Inhibitors targeting ACHE, HMGCR (Novartis, 636822)
Link: https://pubchem.ncbi.nlm.nih.gov/compound/636822
